# BRD-K33272502_DG-041_PC3_24.0_h_40.0_um

Organism: Homo sapiens
Source: Harmonizome dataset LINCS L1000 CMAP Signatures of Differentially Expressed Genes for Small Molecules
Set type: small molecule perturbation
Association: gene-small molecule associations by differential expression of gene following small molecule perturbation
Measurement: gene expression by L1000 assay

Increased expression (168):
1060P11.3, AARS1, ABHD4, ACKR3, AHSP, AKR1B10, AKR1C2, ALAS1, ARFGAP3, ARG2, ARHGEF2, ARMCX1, ARMCX3, ASNS, ATF3, ATF4, BASP1, BLNK, BLVRB, BTG1, BTG2, CA1, CA2, CANX, CARS1,
CBLB, CBS, CCL20, CCL4, CCNA1, CCPG1, CD24, CD55, CDH1, CDKN1A, CEBPG, CEMIP, CHGB, CLCA4, COPG1, CPE, CSTA, CTH, CXCL2, CXCL3, CXCL5, DDIT3, DDIT4, DDX17, DENND1B,
DNAJB9, DNAJC3, DNAJC6, DSG3, DYRK3, EDN3, EGFR, EIF4EBP1, ELL2, EPAS1, EPRS1, FGFR2, FKBP11, FYN, GADD45A, GARS1, GFPT1, GOT1, GRB10, GTPBP2, H1-2, HBD, HBEGF, HERPUD1, HMOX1,
HSP90B1, HSPA13, HSPA5, HYOU1, IARS1, IFRD1, IGF2R, IL1B, IL6, INSIG1, IRF9, ISG20, KRT17, LAMB3, LARP6, LCN2, MAGED2, MAP1LC3B, MARS1, MED8, MGLL, MICALL1, MTHFD2, NCOA3, NEU1,
NIBAN1, NIT1, NUCB2, NUPR1, OGT, PCK2, PDE4DIP, PDGFA, PHGDH, PMAIP1, POLD4, PPIB, PRG2, PSAT1, PTPN12, PTX3, PYCR1, RAP1GAP, RAPGEF2, RIOK3, RRBP1, RUBCNL, S100A8, S100P, SARS1,
SAT1, SC5D, SEC23B, SEC24D, SEC61G, SEL1L, SEL1L3, SERINC5, SERP1, SERPINB1, SHMT2, SLC1A4, SLC33A1, SLC38A1, SLC3A2, SLC7A1, SLC7A11, SLC7A5, SLPI, SPINK1, SQSTM1, SRGN, SUCO, TAF1D, TARS1,
TDO2, TMEM39A, TPD52L1, TRIB3, TUFT1, UAP1, UFM1, UGDH, UGT2B17, UPP1, VEGFA, WARS1, WDR45, WIPI1, XBP1, XPOT, YARS1, ZFP36

Decreased expression (207):
ADISSP AK4 AKAP12 AKAP7 ALDH1A1 ALDH1A2 ANP32A ANXA6 ARL6IP1 ASF1B ASPM ATAD2 ATF5 AURKB B3GNT1 BAD BIRC5 BNIP3 BUB1 C1R C1S CAV1 CBR3 CCNA2 CCND1
CCNE2 CCNF CD320 CDC20 CDC25A CDCA4 CDK1 CDK2 CDK2AP1 CDKN2C CDKN3 CDT1 CENPA CENPE CENPF CENPU CEP55 CHEK1 CKB CLEC2B COL4A2 COL6A3 CRYZ CTNNAL1 DCK
DHFR DKK1 DLGAP5 DNAJC9 DNMT1 DTL DUSP4 DUT ECI2 ECT2 EFEMP1 EFHD1 ELP5 ENO1 EPB41L2 ERAP2 FANCI FEN1 FGFR3 FOXM1 GATM GINS1 GINS2 GLO1 GMNN
H2AX H2AZ1 H4C3 HELLS HLA-DPA1 HOXA10 HOXB7 HOXC6 HPRT1 HS3ST1 HSPB8 ICMT ID2 IGFBP4 IGFBP5 KIF11 KIF15 KIF18B KIF20A KIF2C KRT19 LIPA LMNB1 LMNB2 LTBP1
MAD2L1 MAOB MAP2K3 MARCKSL1 MCAM MCM10 MCM2 MCM3 MCM4 MCM5 MCM6 MCM7 MELK MKI67 MSH2 MSH6 MTHFD1 MYBL1 MYBL2 MYCBP NASP NBL1 NCAPD3 NCAPG NCAPH
NDC80 NEK2 NME4 NR2F1 NR2F2 NREP NUSAP1 OAT OIP5 OLFM1 PAICS PBK PCLAF PCNA PCOLCE2 PEBP1 PIMREG POLE2 POLR2L POLR3K PPIF PPIH PRC1 PRIM1 PRKD3
PSRC1 PTMA RAD51AP1 RFC2 RFC3 RFC5 RGS2 RPA3 RRM1 RRM2 SFRP1 SHCBP1 SIVA1 SKP1 SKP2 SLC16A3 SLCO4A1 SMARCA4 SMC2 SMC4 SNRNP25 SNRPB SNX10 SORD SOX4
SPDEF STMN1 SULF1 SUMO3 SUV39H1 TACC3 TFDP1 TFRC TGM2 TK1 TMEM109 TMEM14A TMPO TNFSF10 TOP2A TPX2 TRIB2 TRIP13 TSPAN4 TTK TUBA1A TUBB TUBB4B TYMS TYRP1
UBE2C UBE2S UNG VCL VRK1 WWTR1 ZWINT
